Organism: Homo sapiens
Source: Harmonizome dataset CM4AI KOLF21J CRISPRi Gene Perturbation Atlas
Set type: gene perturbation
Association: gene-gene perturbation associations by differential expression of gene A following perturbation of gene B
Measurement: gene expression by RNA-seq

Increased expression (242):
FAM221B, NUTM2F, GCM1, TAS1R1, GCSAM, TMEM31, SNAI2, SLC5A7, CLEC4C, RGCC, GJB1, CCDC83, PARVG, GNA15, CPB1, SMPD3, ZPLD1, TLDC2, SCNN1G, PTTG2, ANXA10, CD274, OAS2, ACTL10, GPR75,
TRIM60, GJA3, PLVAP, FAM153A, GRXCR1, VIT, PTPRH, POMC, PRODH2, NYAP2, SIRPB1, GDNF, SLC26A4, ASB17, LURAP1L, GYPB, UBE2U, LACTBL1, CRISP3, MYBPC3, SPOCK2, CHADL, SP5, TXNDC8, MUC6,
EPPIN, SOX18, NCF1, GALR3, GOLGA6L25, H2BC3, CLXN, GUCY1A1, SMIM38, GMCL2, DERPC, NIBAN3, ANGPTL8, PNMA8B, CFAP97D1, TEX46, H2BW2, DPEP2NB, DUSP13B, C20orf204, RHEX, SMIM35, ARMH2, STPG3, SEPTIN12,
MAJIN, SQOR, PHF24, PTH, PGLYRP2, MS4A13, S100G, COXFA4L2, SLAMF9, PGC, SCRT1, CBLN3, LRRC72, GPR88, PRG3, ARX, ROPN1B, DNAAF1, OR2T8, UGT1A10, SRPK3, UBE2QL1, OR10C1, SOAT2, MEOX1,
BPIFC, CNTF, SERPINB12, THTPA, GOLGA6D, NIPAL4, C16orf78, CPA2, HTR1E, MAB21L2, CGB2, APLNR, KCNK4, A1CF, HTR4, CLCNKA, GRAPL, PSORS1C1, CSF3R, CD177, NANOGNB, GNG8, PLA2G4D, C22orf42, LMOD2,
ERBIN, ORM2, NYX, SLN, KCNA7, IL26, WNT4, CCDC70, DRC1, GOLGA8J, OR52N2, CLEC1A, RGS4, SVOP, ZC3H11D, ALDH3A1, PRR35, GSTA1, B4GALNT1, CRHBP, OR14J1, CTSF, OR5B2, SIDT1, ABCA4,
PNLDC1, NPR3, SLC10A5, PITX1, PITX2, DCST1, GPRC5D, SLC22A9, EPHB3, WAS, TGM5, LOC105378220, TGM6, DSPP, GPT, ITIH6, SPDEF, PXDC1, CIITA, ZFP36, TNFRSF13C, LIN37, PAK4, CANX, PARD6A,
GTF2H2, GPR160, TMEM63B, FMC1, FAM167A, LRRFIP1, ALDH16A1, SRRM2, POLR1D, BEND6, CAPN7, EIF3A, NDUFS3, CPLX1, CDYL2, PHB1, REEP6, RPLP2, TONSL, ZNF492, ZNF221, KCTD4, LYAR, OPCML, INO80B,
DUSP29, TMEM150B, KRT78, ADPRM, ST8SIA3, DERL3, DPYD, PRKAB1, MEI1, CFAP100, ABCG8, SPATA16, HEPHL1, SFXN3, C19orf38, CD70, FBXL6, AMD1, THOC7, RSRC2, DDX19B, ZNF607, HM13, ATF2, RECQL4,
PHKG1, CEBPG, SYTL3, MARS1, GPATCH8, UNK, ASB13, CYBA, HSD11B2, ZGRF1, CMTR1, SDC4, FBXO45, MSI2, EPS8L1, TMEM147, TMA7

Decreased expression (109):
- NBPF1 (NBPF member 1)
- UPP2 (uridine phosphorylase 2)
- PELI3 (pellino E3 ubiquitin protein ligase family member 3)
- OPN1SW (opsin 1, short wave sensitive)
- SYTL5 (synaptotagmin like 5)
- DGAT2 (diacylglycerol O-acyltransferase 2)
- MRM1 (mitochondrial rRNA methyltransferase 1)
- ST8SIA4 (ST8 alpha-N-acetyl-neuraminide alpha-2,8-sialyltransferase 4)
- PLA2G10 (phospholipase A2 group X)
- FCN3 (ficolin 3)
- VCX (variable charge X-linked)
- TMEM82 (transmembrane protein 82)
- PRSS36 (serine protease 36)
- REN (renin)
- GC (GC vitamin D binding protein)
- CNOT11 (CCR4-NOT transcription complex subunit 11)
- ARHGAP15 (Rho GTPase activating protein 15)
- MYH15 (myosin heavy chain 15)
- MYH13 (myosin heavy chain 13)
- AKR7L (aldo-keto reductase family 7 like (gene/pseudogene))
- SYNPO2L (synaptopodin 2 like)
- C6orf58 (chromosome 6 open reading frame 58)
- GABRA4 (gamma-aminobutyric acid type A receptor subunit alpha4)
- FAM86B2 (family with sequence similarity 86 member B2)
- ELOVL3 (ELOVL fatty acid elongase 3)
- OAZ3 (ornithine decarboxylase antizyme 3)
- DIPK1C (divergent protein kinase domain 1C)
- ETNPPL (ethanolamine-phosphate phospho-lyase)
- MEIS2 (Meis homeobox 2)
- VWA7 (von Willebrand factor A domain containing 7)
- PITHD1 (PITH domain containing 1)
- CDK5RAP2 (CDK5 regulatory subunit associated protein 2)
- AASDHPPT (aminoadipate-semialdehyde dehydrogenase-phosphopantetheinyl transferase)
- SNX27 (sorting nexin 27)
- TTLL7 (tubulin tyrosine ligase like 7)
- PSMD4 (proteasome 26S subunit ubiquitin receptor, non-ATPase 4)
- SH3GLB1 (SH3 domain containing GRB2 like, endophilin B1)
- BBOF1 (basal body orientation factor 1)
- TRIM11 (tripartite motif containing 11)
- ACAA2 (acetyl-CoA acyltransferase 2)
- HAPLN1 (hyaluronan and proteoglycan link protein 1)
- AMPD3 (adenosine monophosphate deaminase 3)
- CACNA2D2 (calcium voltage-gated channel auxiliary subunit alpha2delta 2)
- PLD2 (phospholipase D2)
- BLTP1 (bridge-like lipid transfer protein family member 1)
- CCDC163 (CCDC163 homolog)
- NFYB (nuclear transcription factor Y subunit beta)
- MX2 (MX dynamin like GTPase 2)
- MXRA7 (matrix remodeling associated 7)
- CAVIN3 (caveolae associated protein 3)
- ACTR3 (actin related protein 3)
- DNAH1 (dynein axonemal heavy chain 1)
- TNFSF13B (TNF superfamily member 13b)
- GET4 (guided entry of tail-anchored proteins factor 4)
- LMTK3 (lemur tail kinase 3)
- LRP1B (LDL receptor related protein 1B)
- CYP27A1 (cytochrome P450 family 27 subfamily A member 1)
- RAMP1 (receptor activity modifying protein 1)
- RARG (retinoic acid receptor gamma)
- STXBP2 (syntaxin binding protein 2)
- CEACAM19 (CEA cell adhesion molecule 19)
- NOXO1 (NADPH oxidase organizer 1)
- ABCB1 (ATP binding cassette subfamily B member 1)
- DMXL2 (Dmx like 2)
- TBC1D9 (TBC1 domain family member 9)
- CD83 (CD83 molecule)
- VCL (vinculin)
- MYEF2 (myelin expression factor 2)
- C1orf216 (chromosome 1 open reading frame 216)
- ZNF708 (zinc finger protein 708)
- SPPL2A (signal peptide peptidase like 2A)
- GPSM3 (G protein signaling modulator 3)
- FHOD3 (formin homology 2 domain containing 3)
- DAPK1 (death associated protein kinase 1)
- PHLDB1 (pleckstrin homology like domain family B member 1)
- NOTCH4 (notch receptor 4)
- MARCHF10 (membrane associated ring-CH-type finger 10)
- GP1BA (glycoprotein Ib platelet subunit alpha)
- CASKIN1 (CASK interacting protein 1)
- CSGALNACT1 (chondroitin sulfate N-acetylgalactosaminyltransferase 1)
- ODAD4 (outer dynein arm docking complex subunit 4)
- IFNAR1 (interferon alpha and beta receptor subunit 1)
- TSR3 (TSR3 ribosome maturation factor)
- PCDHA9 (protocadherin alpha 9)
- TPP1 (tripeptidyl peptidase 1)
- TRMT9B (tRNA methyltransferase 9B (putative))
- PDE6D (phosphodiesterase 6D)
- MACROH2A2 (macroH2A.2 histone)
- HTR1F (5-hydroxytryptamine receptor 1F)
- ZNF358 (zinc finger protein 358)
- STIM1 (stromal interaction molecule 1)
- OMG (oligodendrocyte myelin glycoprotein)
- TM4SF18 (transmembrane 4 L six family member 18)
- STX19 (syntaxin 19)
- PLD1 (phospholipase D1)
- DOCK4 (dedicator of cytokinesis 4)
- MMADHC (metabolism of cobalamin associated D)
- ANXA7 (annexin A7)
- IFT38 (intraflagellar transport 38)
- PPHLN1 (periphilin 1)
- RABGAP1L (RAB GTPase activating protein 1 like)
- EIF3C (eukaryotic translation initiation factor 3 subunit C)
- CORO1B (coronin 1B)
- NRARP (NOTCH regulated ankyrin repeat protein)
- MAPT (microtubule associated protein tau)
- PPFIBP2 (PPFIB scaffold protein 2)
- SYTL2 (synaptotagmin like 2)
- RHOG (ras homolog family member G)
- HSPA4L (heat shock protein family A (Hsp70) member 4 like)

Gene set: AADAT
aminoadipate aminotransferase (NCBI Entrez Gene Database, 51166)
